# CPC020 MCF7 24H-dipyridamole-10.0

Organism: Homo sapiens
Source: Enrichr library LINCS L1000 Chem Pert
Set type: genes differentially expressed after treatment with a drug or compound
Resource: https://clue.io/

Up-regulated or higher (23):
- ABCG1 (ATP binding cassette subfamily G member 1)
- ACKR4 (atypical chemokine receptor 4)
- ADGRE5 (adhesion G protein-coupled receptor E5)
- ALMS1 (ALMS1 centrosome and basal body associated protein)
- ANKRD12 (ankyrin repeat domain 12)
- APBB2 (amyloid beta precursor protein binding family B member 2)
- ARL2BP (ARF like GTPase 2 binding protein)
- ASRGL1 (asparaginase and isoaspartyl peptidase 1)
- ATN1 (atrophin 1)
- B3GALT1 (beta-1,3-galactosyltransferase 1)
- CASP10 (caspase 10)
- CD81 (CD81 molecule)
- CDHR1 (cadherin related family member 1)
- CLN3 (CLN3 lysosomal/endosomal transmembrane protein, battenin)
- CNOT6 (CCR4-NOT transcription complex subunit 6)
- CPNE6 (copine 6)
- CRIPT (CXXC repeat containing interactor of PDZ3 domain)
- EAF2 (ELL associated factor 2)
- GABBR2 (gamma-aminobutyric acid type B receptor subunit 2)
- HNRNPH2 (heterogeneous nuclear ribonucleoprotein H2)
- IGHA1 (immunoglobulin heavy constant alpha 1)
- TMEM109 (transmembrane protein 109)
- UBE3C (ubiquitin protein ligase E3C)

Down-regulated or lower (16):
- HBS1L (HBS1 like translational GTPase)
- OR10J1 (olfactory receptor family 10 subfamily J member 1)
- ITSN1 (intersectin 1)
- CYLD (CYLD lysine 63 deubiquitinase)
- ZNF783 (zinc finger protein 783)
- NR4A3 (nuclear receptor subfamily 4 group A member 3)
- ALDOA (aldolase, fructose-bisphosphate A)
- ZNF148 (zinc finger protein 148)
- UBR7 (ubiquitin protein ligase E3 component n-recognin 7)
- ZNHIT3 (zinc finger HIT-type containing 3)
- ZNF79 (zinc finger protein 79)
- ZNHIT2 (zinc finger HIT-type containing 2)
- EPS8L2 (EPS8 signaling adaptor L2)
- ZNHIT6 (zinc finger HIT-type containing 6)
- ZNF787 (zinc finger protein 787)
- CLEC1B (C-type lectin domain family 1 member B)
